Organism: Homo sapiens
Source: Enrichr library LINCS L1000 Chem Pert
Set type: genes differentially expressed after treatment with a drug or compound
Resource: https://clue.io/

Up-regulated or higher (72):
AASS, ADCYAP1, AKAP8L, ALOX5AP, API5, ARHGAP28, ATN1, BCAT2, BMAL1, BNC2, BSPRY, CA12, CACYBP, CCDC91, CCHCR1, CD24, CD300A, CD81, CD8B, CDHR1, CEP97, CFH, CIAPIN1, CLOCK, CLU,
CORO1A, DAP, DDX10, DDX28, DENR, DICER1, DMAC2, DPM2, DTL, DYNLT3, EIF3M, ELOVL6, ERLIN1, FBXO21, GJD2, HSPH1, HUNK, HUS1, ID4, IFI44L, IFNA14, IGHM, IL16, JPT2, KIF20A,
MELK, NAXD, NPBWR2, NPEPL1, NR0B1, NR0B2, NRCAM, NSUN6, NTRK2, PHGDH, PTBP2, PTGES, PTK2B, PTPRJ, RITA1, RRAGA, SLC52A2, SMC1A, TAPBPL, TMEM258, VWA7, ZNF586

Down-regulated or lower (33):
- ABI2 (abl interactor 2)
- ACKR4 (atypical chemokine receptor 4)
- ARL6IP4 (ARF like GTPase 6 interacting protein 4)
- ATP7A (ATPase copper transporting alpha)
- BAHD1 (bromo adjacent homology domain containing 1)
- CDK7 (cyclin dependent kinase 7)
- CEP76 (centrosomal protein 76)
- CPOX (coproporphyrinogen oxidase)
- DYRK1B (dual specificity tyrosine phosphorylation regulated kinase 1B)
- EAPP (E2F associated phosphoprotein)
- EPB41L2 (erythrocyte membrane protein band 4.1 like 2)
- FUS (FUS DNA/RNA binding protein)
- FXR2 (FMR1 autosomal homolog 2)
- GFPT1 (glutamine--fructose-6-phosphate transaminase 1)
- HAVCR1 (hepatitis A virus cellular receptor 1)
- HEMK1 (HemK methyltransferase 1, mitochondrial release factors N(5)-glutamine)
- HTR3A (5-hydroxytryptamine receptor 3A)
- HTR5A (5-hydroxytryptamine receptor 5A)
- ITFG1 (integrin alpha FG-GAP repeat containing 1)
- LHCGR (luteinizing hormone/choriogonadotropin receptor)
- NPC1 (NPC intracellular cholesterol transporter 1)
- NPEPL1 (aminopeptidase like 1)
- NRAS (NRAS proto-oncogene, GTPase)
- OCM2 (oncomodulin 2)
- PRAF2 (PRA1 domain family member 2)
- REEP4 (receptor accessory protein 4)
- RPA1 (replication protein A1)
- RREB1 (ras responsive element binding protein 1)
- SCRN1 (secernin 1)
- TARBP1 (tRNA guanosine 2 -O-methyltransferase TARBP1)
- WNT7A (Wnt family member 7A)
- WSB2 (WD repeat and SOCS box containing 2)
- ZNF821 (zinc finger protein 821)

Gene set: CPC006 PL21 6H-l-sulforophane-10.0
